Gene list: UBA1
Species: Homo sapiens
Database: Enrichr library LINCS L1000 CRISPR KO Consensus Sigs
Set type: genes differentially expressed after knockdown, knockout, mutation or overexpression of the named gene
Resource: https://maayanlab.cloud/sigcom-lincs/#/Download

Up-regulated or higher (246):
GPRC5A, TGFBI, PALLD, SCRIB, SGK1, SLC12A2, HSPA1A, KRT23, QPRT, ZMAT3, CD3D, JMJD6, ITM2C, F3, RUNX3, ALCAM, IRS2, KRT81, DHRS2, LCP1, PRKCQ, OGA, PADI2, UGT2B28, FABP5,
SLPI, MCL1, IRF4, PLAUR, TRIM16, ABCG2, FLT3, CRK, COG7, TRAF3IP2, GRAMD2B, RBM34, ZNF721, OXTR, SERPINE2, SPATS2L, PI3, CORO1A, ATF3, PTGER4, FOSB, ISG20, LPXN, FOSL1, GPR137B,
TAC1, PTHLH, GSN, MATN2, HSPA2, ZYX, OLFML2A, RAB3GAP2, TMEM255A, SNAI2, EPHB2, HSP90AA1, HBEGF, KBTBD11, ASCL1, KPNA4, BHLHE41, ALOX5AP, LIPG, BTG1, MARCKS, LEF1, TRIM29, ABAT, FGF1,
MPO, SERPINB2, P2RX5, RIPK2, PRNP, TNFAIP3, S100A9, IL6, ARHGEF3, ME2, ZFP36, HSPD1, P4HA2, RSL1D1, RNASET2, RHOBTB3, UQCRH, KLF5, AGPS, DCBLD2, ATP8B1, PMP2, TUBB2A, KLF6, SP100,
NCALD, CXCL12, GOLT1B, LRP4, DOCK10, FAR2, AOC1, GPM6B, LASP1, LBH, IER3, HSPB8, POU4F1, CTSB, CDKN1A, TSC22D1, ZIC1, STK17A, BAMBI, IFI27, KLK7, GAB2, DCP1A, LCN2, LGALS3BP,
CHD7, ADAM17, AREG, TNFRSF10B, CLDN8, LGALS3, SPOCK2, PABPC3, RUBCNL, HSPH1, CTSG, ESRP1, AGT, PTX3, PSAP, SAT1, HSPA5, PEG10, CXCL8, CAST, SLC26A3, KLK10, TENT5A, KLK6, HOMER1,
PEA15, CST7, TFF3, PUF60, MAP4K4, GGH, KRT14, BIK, MYOF, MAP1LC3B, MT1F, TIGAR, TGFBR2, NFKBIA, LMCD1, EDN3, GPM6A, AZIN1, GLIPR1, SCG5, RBM39, SGPL1, KHDRBS3, FCGBP, RASSF2,
TCF7, NPM1, MED6, BAALC, SPON1, HACD3, ANXA1, NPIPB3, CHORDC1, IER5, PMAIP1, POPDC3, ABLIM1, KIF5C, PLP1, MPPED2, C3, LAPTM5, GRIA2, CSTA, RFTN1, CREB3L1, NEBL, IL32, IKBKE,
EIF2S3, FAM107A, BCAS1, ERAP2, KLF4, NOLC1, RGS10, CA2, CRYAB, RCAN1, HMOX1, TM9SF3, FABP7, BID, IL20RA, ARAP2, S100P, RNFT1, RAB11FIP1, BCL2A1, S100A8, GNA13, NRCAM, EIF5, MAP7,
S100A11, TARP, RNF125, CEACAM7, SLC2A1, EEF1D, MYB, HSPA8, HMGCS2, MT1X, LIF, CLTB, SCGB2A1, RELB, SATB2, COL9A3, DDX21, CX3CR1, S100A10, ADAM10, PLAT

Down-regulated or lower (244):
ALDH3A2, CCDC85B, DNAJA3, SMCHD1, CPB1, POSTN, CCDC92, AP2M1, LMO4, SLC25A14, STEAP1, RNF5, MRPL12, MYO5C, LTBP3, SLC16A5, MOXD1, NRGN, GULP1, POLR2L, FCGR2C, CD40, EIF2AK1, PRUNE1, CADPS2,
HMGN4, SLC25A1, DPP4, SLC2A4RG, KDM5D, FAM3C, GAS1, CREB1, RNASE1, ACTL6A, PGRMC2, COL1A2, VKORC1, P4HTM, SALL2, RPS4Y1, CCL18, TMT1A, ARHGEF12, PLXNB2, RARRES2, PFKL, SLC3A1, SPC25, MGP,
DCXR, SFTPD, TPSAB1, PGD, CYP26B1, PIN1, FADS2, EML3, AKR7A2, DDAH1, GUCY1A1, AOC3, STK39, TM7SF2, P4HB, PRDX2, PLAAT3, PCYT2, FASN, DAPK1, ISYNA1, PRRC2A, NIPSNAP2, PLA2G4A, FBLN1,
ELOVL6, ESPL1, PIMREG, CCL13, CITED2, TM4SF4, INSIG1, CDKN2C, SLC37A4, GPS1, ID1, WASF1, GK, TFPI, NANOG, ANGEL2, DNMT3A, ANXA4, PLD3, CTNND1, ASPN, FOXM1, FAM120A, RBP4, TACC3,
COL10A1, AKAP7, DPM3, PPP1R1A, KRT19, GNA11, SLC25A6, IGFBP1, SREBF1, OIP5, RAB13, TSPYL5, TSPAN4, CYB5A, NINL, RERE, THOC6, COLEC12, NUPR1, CAV1, NDN, NAPA, ADGRF5, TNFAIP6, CHRDL1,
BST2, GLG1, CBR4, IMPA2, DOCK4, SUB1, DPT, FRZB, ADIRF, TBC1D9, CLGN, KIF20A, SLC35E2B, CHEK2, PEMT, FCGRT, SFTPB, TPSB2, TGFB1, PENK, CRIP2, TROAP, DPYD, LSM2, BGN,
IPO9, FADS1, IFT81, TMEM106B, CXCL9, KCNS3, GSTT1, CTSO, HMGB1, SDC2, ANGPTL2, FBLN2, NPY1R, HGS, FST, CBX3, FXYD2, EMP3, COL3A1, GNG11, UBE2M, NUCB1, TBC1D16, ZBED1, CAMKK2,
MMP1, INTS1, TMX4, ARNT2, LTBP1, TMC5, LAMA5, COMP, TARDBP, PPP1R3C, RCAN2, MAOA, SERPINF1, ARG2, PTGER3, COL4A3, TMSB15A, BAD, MEIS2, RBPMS, ENPEP, ALDH1A1, PKD2, KIF18B, EIF1AY,
SFTPA2, PLN, RAMP1, TMEM158, SLC6A8, NQO2, TRAPPC4, RPA3, PRKAR2B, ANXA10, JADE2, LGR4, PBLD, THY1, OGFOD3, KLHDC3, PAPSS1, FAM13A, PPP3CB, ACO1, SLC7A8, SERPING1, LYZ, HADH, NUDT1,
TECR, FCGR2B, EFHC2, GSTA1, OLFM1, AURKB, BRCA1, DMBT1, SDC1, NTS, PDGFC, DDX3Y, IDO1, RXRA, FEN1, GCHFR, SAXO6, LRBA, HLF
